# Suvorexant

Organism: Homo sapiens
Source: Enrichr library LINCS L1000 Chem Pert Consensus Sigs
Set type: genes differentially expressed after treatment with a drug or compound
Resource: https://maayanlab.cloud/sigcom-lincs/#/Download

Up-regulated or higher (246):
ABCB1, ACE2, ACOT9, ACTA2, ADAMTS1, ADD3, ADK, AHCY, AK4, AKR1B10, AKT3, ALDH5A1, ALDOB, ANK2, APOC2, ARAP2, AREG, ARHGEF6, ATF3, ATP1B3, ATP6V1D, AZIN1, B4GALT6, BAG3, BANF1,
BATF3, BCR, CASP2, CCNB2, CD38, CD59, CD69, CD81, CDC20, CGGBP1, CHL1, CIAO3, CLDN8, CLU, CNN1, CNR1, COBL, CORO2B, CRIP2, CRISP3, CRNN, CRYAB, CRYL1, CTNNB1, CXADR,
CXCL12, CXCL2, CXCL3, CXCL8, CYCS, DCK, DCT, DDAH2, DDX3Y, DEFB1, DEPP1, DEPTOR, DIRAS3, DKK1, DLST, DPEP1, E2F2, EFEMP1, EFNB2, EGR1, EHBP1, EIF1AY, EIF5, ELP5, EMP1,
ERAP2, ESD, F3, FABP1, FABP7, FAM107A, FBXL12, FERMT2, FGF9, FHL5, FKBP5, FLNA, FMO2, GAP43, GATM, GCA, GDE1, GEM, GGH, GLDC, GLUD1, GLUD2, GLUL, GNG11, GNG4,
GPER1, GPM6A, GPM6B, GRK2, GSTZ1, GUCY1A1, HACD3, HIRA, HLTF, HMGCS1, HPGD, HSPA2, ICA1, ID4, IFI6, IGFBP2, IGFBP6, IGLL1, IQGAP2, ISOC1, ITGA6, ITGB1BP1, KCNJ16, KDM5D, KHDRBS3,
KRAS, KRT13, KRT19, KRT5, LAMA3, LEFTY1, LGR5, LMO4, LPL, LRRN3, LTF, LY6D, LYPLA1, MAL, MALL, MAMLD1, MBOAT2, MCTP1, ME2, MFNG, MGP, MME, MMP12, MPP1, MRPS16,
MSMO1, MT1M, MXI1, MYB, MYLK, NAMPT, NCAM1, NDRG2, NEBL, NFASC, NPY, NR3C1, NRCAM, NRIP3, NRN1, OLFM4, OSBPL1A, PCDH9, PCOLCE2, PCP4, PDE8B, PER1, PFKL, PHLDA1, PI3,
PIN1, PLP1, PLSCR1, PMEL, POU4F1, PPP1CB, PROM1, PSRC1, PTBP3, PTGER4, PTN, PUF60, QDPR, RAB27A, RASA4, RBP1, RCAN1, RFC2, RGS20, RGS5, RHCG, RIMS3, ROPN1B, RPS4Y1, S100A7,
S100B, SCD, SCG2, SELENOP, SERPINI1, SFRP1, SLC39A4, SLC5A6, SMCO4, SNAP25, SOSTDC1, SOX10, SPARCL1, SPATS2L, SPRR3, SPRY2, SRPX, SSBP2, STMN2, STX10, SYT1, TARBP1, TFDP2, THBD, TIMP4,
TMEM38B, TMPRSS11E, TPX2, TSPYL5, TUBB2A, TYR, TYRP1, UBE2C, UBE2E3, UBE2S, UBL3, UCHL1, UGT2B28, VAV3, VTCN1, VWF, XRCC6, YIPF5, YWHAZ, ZBTB16, ZNF274

Down-regulated or lower (246):
ABCB9, ACAT2, ADAM8, ADCY9, ADORA2B, ALDH1B1, AMIGO2, AMOTL2, ANXA2, AQP3, ASS1, ATP9A, BAZ2B, BCAR3, BPIFA1, C3, CA12, CAPN2, CASP10, CCL19, CCL2, CCN2, CD36, CD40, CD55,
CD63, CDH11, CEACAM5, CELSR1, CEMIP, CHMP4A, CHST1, CLCA2, CNPY3, CNTNAP2, COL16A1, COL4A5, COL5A2, COLEC12, COTL1, CP, CPB1, CTSK, CTSS, CXCL11, CXCL13, CXCL9, CYB5R2, CYP1A1, DAPK1,
DDX3X, DEGS1, DNAJA3, DOCK4, DOCK9, DPYSL3, DSE, DTX4, EIF1AX, ENPP1, ESR1, EXPH5, EXT1, FADS2, FAP, FARP1, FBLN2, FBN2, FBXO2, FCER1G, FCGR2B, FCGR2C, FILIP1L, FN1, FNBP1L,
FOXA1, FRY, FUT1, GALNT6, GASK1B, GLT8D2, GNAI1, GNE, GOLGA8A, GOLM1, GPRC5A, GRHPR, HAUS3, HES1, HK2, HOMER2, HOXC10, HSPA6, HSPA8, IFI30, IFT25, INAVA, IPO13, IRF8, ISCU,
ISYNA1, JMJD6, KDM6A, KDM7A, KRT17, KRT18, KRT23, KRT7, LIMCH1, LPAR6, LPCAT1, LRP8, LRRC1, LUM, LY6E, LY96, LYZ, MAP3K7CL, MAP4K5, MAPK8IP3, MARCKSL1, MAST4, MICAL2, MKRN1, MLPH,
MMP11, MMP9, MRPL58, MSMB, MTF2, MUC4, MUC5B, MYH10, MYO1D, NDNF, NFATC3, NFE2, NID1, NME3, NNMT, NPTX2, NR2C1, NUP85, NVL, NXN, ORC1, OSBPL10, PAEP, PAPSS2, PARP12,
PCNA, PDGFC, PDLIM5, PHACTR2, PHTF2, PIEZO1, PIEZO2, PIK3C2B, PIP, PLAAT3, PLAAT4, PLAT, PLEKHM1, PLIN2, PLPP2, PPARG, PPFIBP2, PRDX2, PRKAG2, PRPSAP1, PUDP, PXDN, PYCARD, RAB40B, RELB,
RERE, RIN2, RPP38, RTN2, RUNX3, S100A12, S100P, SAMD4A, SCGB2A1, SCGB2A2, SCNN1A, SEC24A, SERPINA1, SERTAD3, SH2B3, SHB, SIDT2, SIX1, SLC1A4, SLC2A1, SLC30A1, SLC34A2, SLC38A1, SLC44A4, SLCO3A1,
SLPI, SMC1A, SNAI2, SOCS1, SP110, SPG7, SRGN, ST6GALNAC2, STAP2, STAT6, SUSD5, TACSTD2, TBC1D9, TBX3, TENT4A, TFAP2C, TFF1, TGFB1, TGFB2, TGFBI, THBS1, THBS2, TIMM22, TIMP1, TLR4,
TMC6, TNFRSF10B, TNIP1, TNNT1, TOB1, TOX3, TRAPPC3, TRIM22, TSPAN1, TSPAN9, TVP23B, TYROBP, USP7, VDAC1, VDR, VOPP1, WASL, WNT5A, WWC2, ZNF217, ZNF638
